Stat3 KO mouse GSE38375 sample 2479
Mus musculus, Enrichr library Gene Perturbations from GEO

Study: GSE38375
Set type: genes differentially expressed after knockdown, knockout, mutation or overexpression of the named gene
Resource: http://www.ncbi.nlm.nih.gov/geo/

Up-regulated or higher (343):
1200016E24RIK 1700091H14Rik 2700079J08Rik 3930401B19Rik 5330406M23Rik 5830453J16Rik 5830469G19Rik 6720418B01Rik A130001G05Rik A130040G06RIK A130040M12Rik A430108E01RIK Abraxas2 Actb Actn1 Actn4 Actr3 Ankrd13a Ap1b1 Aplp2 Arhgap45 Arhgdia Arhgef1 Arid1a Atp11b
Atp6v0c Atxn7l3 AU020206 AU041474 AW112010 B2m Bach2 BC005537 BC094435 Btg1 C230006B20 C230085N15Rik Calr Canx Cbfb Cblb Cd3e Cd69 Cd74 Cd82 Cdc42se2 Cdk19 Cfl1 Chtf8 Clint1
Cnot1 Cnot6 Copa Cpne1 Ctbp1 Ctdsp1 Ctsd Ctss Cxcr4 Cyfip2 Cyrib Dctn1 Ddx5 Dennd5a Dgka Dhx15 Dnajc7 Dock11 Dock2 Dusp2 Eef1b2 Eeig1 Egr1 Eif1 Eif2s3x
Eif4a2 Eif4g2 Eif5a Elp2 Ep300 Ero1a Ets1 Ezr Fam107b Fam169b Fam78a Fos Fth1 Fyb1 G3bp1 G730007D18Rik Gbp2 Gdpd3 Gimap8 Glyr1 Gm10268 Gm12191 Gm13363 Gm13430 Gm14419
Gm15085 Gm16409 Gm19579 GM20253 Gm3150 Gm3579 Gm5526 Gm5805 Gm9222 Gnai2 Gpsm3 Gramd1a Gripap1 Grk2 Gsk3a Gstp1 H2-D1 H2-K1 H2-Q6 H2-Q7 H2-T23 H3f5 Hba-a2 Hbb-b1 Hmgn2-ps1
Hnrnpa2b1 Hnrnph1 Hnrnpk Hnrnpm Hnrnpu Hnrnpul1 Hp1bp3 Hspa5 Ice1 Ifi27l2a Ifi47 Igh-VJ558 Igkv6-23 Igkv8-30 Igtp Ikbke Ikzf1 Ilk Ino80 Irf1 Ivns1abp Jak1 Jak2 Jchain Jund
Kdm2b Kdm3a Klf2 Kmt2a Kmt2b Krt42 Lat Lbr Lce1i Lfng LOC100044627 LOC100503055 LOC100503186 LOC100503721 LOC100505088 LOC381765 LOC665506 Lpxn Ly6a Ly6e Map4k2 Matr3 Mbnl1 Mcl1 Mef2d
Mink1 Mknk2 Morf4l1 Ms4a6b Msn Mtm1 Myb Mycbp2 Myh9 Nae1 Nfkb1 Nfkbia Nfkbid Ngp Nherf1 Nlrc5 Nr4a1 Nsmce4a Ntmt1 Nup153 Odc1 Oga Ogt Osbp Oxt
P2ry10 Pcbp2 Pced1b Pcnx3 Pdcd4 Pik3cd Pisd-ps1 Pitpnm1 Polr2a Pou6f1 Ppp1r18 Ppp2r5a Prkch Prpf8 Cap1 Psg28 Psme2 Ptprc Qrich1 Rab8b Rad21 Ranbp10 Rasa3 Rbm7 Rc3h1
Rela Relb Retreg2 Rilpl2 Rnf111 Rnf145 Rnf213 Rpl10a Rpl11 Rpl13 Rpl13a Rpl14 Rpl17-ps9 Rpl21 Rpl22 Rpl23a Rpl27 Rpl27a Rpl32 Rpl37a Rpl37rt Rpl39-ps1 Rpl4 Rpl7 Rplp2
Rps10 Rps13 Rps15a Rps16-ps2 Rps20 Rps21 Rps24 Rps27a Rps28 Rps29 Rps4x Rps6-ps2 Rps7 Rps8 Rps9 S100a8 S100a9 S1pr4 Sash3 Satb1 Selenow Senp3 Sesn1 Setd1b Setx
Sf3b4 Shisa5 Sidt2 Ski Skil Slc28a2 Slc38a2 Slfn1 Smad4 Smad7 Smap2 Smchd1 Snrnp200 Snx17 Speer4a2 Sptan1 Ssh2 St8sia6 Stag2 Stat5b Stk38 Stk4 Sumo2 Svil Tcf7
Tcl1b3 Tdrp Tff1 Tgfbr2 Tgtp1 Tle5 Tmbim6 Tmem123 Tmem131 Tmem234 Tmem64 Tmsb10 Tnfaip3 Tnfrsf4 Tnip1 Tnks2 Tnrc6a Tob2 Lcp1 Traf1 Trim28 Trp53inp1 Tuba1a U2af2 Ubald2
Ubc Ube2n Ubp1 Ubr4 Vasp Vps37b Wipf1 Xist Xpo1 Xpo6 Ypel3 Ythdc1 Ywhae Zbtb18 Zfp275 Zfp36l1 Zfp36l2 Zhx2

Down-regulated or lower (256):
Snrpg, Smpdl3a, Atp6v1d, Cnp, Plcxd2, Ccs, Crlf2, Chmp4b, Gmfg, Chchd2, Uqcrh, Ndufa1, Kxd1, Rpl22l1, Ndufa13, Clk1, Rps27rt, Gimap3, Paip2, Rpl6, Psenen, D8Ertd738e, Srrm2, Txk, Rps2,
Eef1g, Rnf125, Gm8369, A630023P12Rik, Cox7a2l, Itm2a, Atp6v0e, Pttg1, Gas5, Rabggtb, Gm10709, Psmb4, Smc4, Rps14, Rpl23, Ptma, Gm2710, Tec, Cox14, Rpl14-ps1, Vps28, Rpl26, Rpl31-ps12, Trav9d-3, E430024C06RIK,
Tmem50a, Sell, Serp1, Rpl18, Capzb, Tmem71, Syf2, Rpl18a, Sirt7, Myl6, Nop10, Magoh, Tbca, Ngdn, Hax1, Cd9, Icam2, Ms4a4b, Cript, Rpl10, Sec11a, Cmas, Sun2, Tes, Srsf5,
Selenop, Mrpl24, B230214O09Rik, Man2c1, Rnaset2a, Gpr171, Trmt112, Arl6ip1, Slc25a5, Rgs2, Nsa2, Eif4a1, Rap1b, Rpl7a, Psmd8, Dap, Rplp0, Gramd2b, Idh3g, Rnf167, Oaz1-ps, Arl6ip5, Rpl17-ps10, Rpl19, Rpl9,
Naca, Rack1, Psma4, Bud31, Gm12508, Gimap6, Rps11, Eif3e, Eif3k, Sft2d1, Fnta, Rbbp4, H3f3b, Ramac, Cct5, Gpx4, Gimap4, Rpl8, Npc2, Cox6a1, Bambi-ps1, Tuba1b, Neurl3, Gm12481, Cd2,
Slfn2, Srp19, Arf1, Arpc2, Eif3h, Laptm4a, Gm10221, Ppia, Pdia3, Rps15, Pfdn5, Rabac1, Mrps18c, Acp5, Ccnl1, Zfand6, Eef1a1, Ctcf, Rpl3, 2410006H16Rik, Rp9, Rpl41, Malat1, Rps19, Atp5pd,
Dad1, Psmd4, LOC100048552, Supt4b, Tpt1, Stat4, Sub1, Tspo, Rpl36al, Rpl36a, LOC100504949, Crlf3, Rpl15, Ubb-ps, Ndufa3, Ly6c1, Prdx3, Cdc42, Ndufb11, Hspe1, Sdhb, Psma2, Gm8225, LOC630855, Ltb, Rps26,
Morf4l2, Uqcrb, Hsp90ab1, Atp5mc3, Srp9, A930005H10Rik, Fxyd5, Gm5643, Hnrnpdl, Ranbp1, Rell1, Cox6b1, Spcs2, GM19420, Cd3d, Rpl12, Dynlrb1, Kcnn4, Eno1b, Timm13, Csnk2b, Calm2, Rbbp7, Pfdn6, Tcrb-J,
Psma3, Gpr18, Tspan13, Npm1, Nme2, Fau, Cd48, Rps25, Arhgdib, AY036118, Pcna, Ywhah, Rps3a1, Higd2a, Gltp, Emb, Ppp1ca, Gm11346, Dnajc8, Rps6-ps4, Cox4i1, Dnajc15, Gimap9, Ldha, Emg1,
Erdr1x, Rps5, Gm11847, Ndufa8, Tma7, Rpl38, Itm2b, Tecpr1, Srgn, Crbn, Erh, Cd52, AI467606, Rpl28, S100a13, Sap18b, Ppp1cc, Uqcrfs1, Cytip, Cdk2ap2, Cd53, Hnrnpc, Selenok, Glod4, Btg2,
Neat1, Snrpe, Ppib, Zfp622, Rplp1
